Organism: Homo sapiens
Source: CM4AI KOLF21J CRISPRi Gene Perturbation Atlas, Harmonizome

Up-regulated genes (217):
ABI3, ABTB1, ACOT12, ACSS3, ADGRD1, AGBL2, ANO3, APOD, AQP7, ARHGEF33, ARL14EPL, ARMS2, ARR3, ASB16, ASTL, ATG4A, ATP6V1H, AUTS2, BCL2A1, BHMT2, BIN2, C1orf167, C2CD4B, C2orf78, C5orf58,
CABP7, CACNG3, CASS4, CATSPERD, CCDC175, CCDC38, CD36, CDRT15L2, CERS3, CHRNA1, CHST7, CLCNKB, CLDN14, COA5, COL19A1, COX7A1, CRLF2, CRYGB, CST1, CXCL14, DHH, DNAAF8, DRD2, EDDM3A, EFCAB3,
EPHA10, EPOP, EYA4, FAM133A, FAM81B, GAD2, GARIN2, GNG8, GOLGA8Q, GOLGA8R, GPD1, GPR75, GPRC5A, GPRC5D, GUCY2F, H3C13, HAVCR1, HELZ, HHEX, HHLA2, HLA-DPA1, HRH4, HTD2, HUS1B, ICAM2,
IL18R1, IL40, INSM1, IQCF1, ISM2, KCNRG, KIF2C, KL, KLHDC1, KLLN, KRT222, KRT7, LDLRAD2, LITAFD, LIX1, LKAAEAR1, LMNTD1, LOC124900192, LPAR5, LRIT3, LRRC24, LRRC25, LRRC71, LTBP2, LY6S,
LYL1, MC4R, MCF2L2, MCHR2, MFAP5, MROH8, MS4A4E, MT3, MTNAP1, MYBPC1, MYO1H, NAT16, NKPD1, NLRC3, NNAT, NOX1, NPAP1, NPHS2, NR1I3, OAZ3, ODAD1, OR13G1, OR2A14, OR2AG2, OR2D3,
OR52N4, OR8D4, OR9Q1, OSR2, OXT, P2RY4, PABPC1L2B, PACS1, PCDH8, PCDHGA9, PCMTD2, PDC, PEX12, PGA3, PHLDB1, PLA2G4D, POU4F1, PRELP, PRRX2, PRSS22, PSG3, PYHIN1, RBBP4, RBBP7, RELN,
RFX7, RHBDD2, RNASE11, RNF31, RNF39, RPEL1, RPL27, RPS6KA4, SCN10A, SECISBP2L, SERPINA10, SH3GL1, SH3GLB2, SH3TC2, SIM1, SLAMF1, SLC19A3, SLC22A10, SLC22A11, SLC28A3, SLC38A9, SLC5A9, SLC8A3, SOSTDC1, SPAG8,
SPANXN4, SPATA31G1, SPATA6, SPINT4, SPPL3, STOML3, TAF9B, TBXA2R, TCF19, TEX12, TGM1, TGM7, THBS1, TLDC2, TLR8, TMED1, TMEM121, TMEM131, TMEM154, TMEM86A, TMEM88, TMPPE, TNF, TNFRSF10B, TPPP2,
TREH, TRH, TRIM74, TRIQK, TUBA3D, TWIST1, UBE2C, UBXN10, UPB1, USP46, VAX2, WDR93, WFDC1, WFDC6, ZC3H11C, ZNF703, ZNF98

Silenced gene: MAP4K5
